# Ctgf Retinal Postnatal Vascular GSE146900 1

Organism: Mus musculus
Source: Enrichr library RNAseq Automatic GEO Signatures Mouse
Set type: genes differentially expressed between conditions of a GEO RNA-seq study

Up-regulated or higher (250):
4833439L19Rik, Aar2, Abca4, Abcg4, Agpat3, Akr7a5, Alpl, Ankrd33, Ano2, Ap1b1, Apbb1, Apobec2, Por, Atf4, Atf5, Atf6b, Atg9a, Atp1b2, Atp5f1d, AW822252, Bacc1, Bbs1, Bbs9, BC022687, BC023829,
BC027072, BC034090, Bcar3, Bicdl1, Bsdc1, C1qc, C1qtnf12, C2cd2l, Cacna2d4, Card19, Ccdc12, Ccdc24, Ccdc87, Cckbr, Cd320, Cdhr1, Cdk2ap2, Cdkn1c, Cep164, Cfap263, Chchd10, Chrac1, Cited1, Ckb, Cln3,
Cnga3, Commd3, Commd5, Cox5b, Cox6a1, Cpt1a, Crb2, Creb3, Crocc, Ctsd, Ctsf, Dad1, Dapk3, Daxx, Dedd2, Dnajb1, Doc2b, Dohh, Dusp7, Dync2i1, Dynlt1b, Egflam, Egr1, Emc6, Engase,
Fam110a, Fam53b, Fam89a, Fiz1, Fscn2, Fth1, Gadd45gip1, Gcnt7, Gje1, Gm11331, Gm29013, Gm38356, GM42742, Gm6916, Gm9522, Gnat2, Gpr137, Grcc10, Gsg1l2, Gucy2e, Guk1, Hagh, Hdac5, Hps4, Htra1,
Hvcn1, Icmt, Ifitm10, Impdh1, Insm1, Irf2bp1, Katnip, Klc3, Klc4, Lamtor4, Lbhd1, Ldha, Lgmn, Lingo3, Llgl2, Lmo1, Lrch4, Lrit1, Lsm12, Lyar, Med11, Mef2d, Mfsd12, Mrpl2, Mrpl49,
Mrps12, Napa, Nat9, Ndufaf3, Ndufb7, Ndufs7, Ndufs8, Ndufv3, Neu1, Nfkbia, Nosip, Nphp4, Nrtn, Nup188, Nutf2-ps1, Nxnl1, Osbp2, Otop3, Padi2, Paqr4, Pard6b, Pcbp4, Pcsk4, Pdcd2, Pde6b,
Pde6d, Pde6g, Peli3, Perp, Pgc, Phf1, Pias3, Pitpnm1, Plch2, Plk5, Ppef2, Ppm1n, Ppp2r3d, Prcd, Prickle1, Prkab1, Prob1, Proser2, Prr14, Ptp4a3, Pycr3, Radil, Rbp3, Rcvrn, Rd3,
Rdh12, Reep6, Rhot2, Rnf5, Sag, Rp1l1, Rpl35rt, Rraga, Rsph3b, Rtbdn, Sall3, Scamp4, Scand1, Scap, Sdhaf1, Sec14l2, Sez6, Shisa2, Shroom3, Sin3b, Sirt2, Slc17a7, Slc1a7, Slc25a22, Slc25a33,
Slc2a8, Slc31a2, Slc5a5, Slc6a9, Smco3, Smim40-ps, Smpd1, Snrk, Sppl2b, Ssr2, STRA13, Syngr1, Sys1, Tacc2, Taf6l, Me1, Tdrd7, Tesc, Tex264, Tfb1m, Tlcd3b, Tmem107, Tmem201, Tmem267, Tmem86a,
Tmem92, Tob2, Tonsl, Tor2a, Trafd1, Ttll12, Ttyh2, Tulp1, Ubtd1, Ubxn1, Ubxn11, Unc119, Uqcc3, Urod, Wdtc1, Whrn, Wrap73, Yif1a, Yipf3, Ypel3, Zbtb7b, Zcchc17, Zdhhc12, Zfp444, Zfp524

Down-regulated or lower (250):
Lrrc4c, B4galt6, Tead1, Gria4, Etv1, Zfp781a, Mdga2, Pkia, Evi5, Hmgb2, Kctd12, Rest, Orc4, Zic2, Arhgap42, Zfp367, Abca9, Slc17a8, Fat3, Kcna4, Elapor2, Ccdc171, Alcam, Cmtm3, Iqgap2,
Spock3, Tmod2, Isoc1, Sh3bgrl, Cers6, Tbx5, Slc16a7, Dcdc5, Rab3c, Bmpr2, Ildr2, Gm38393, Slc7a14, Lrp1b, Rbms1, Cdon, Gpr26, Mmp16, Itm2a, Lgr4, Gng2, Sst, Rasgef1b, Tll1, Cav2,
Neto2, Pcdhb11, Dclk1, Snhg11, Pcdh9, Cd200r3, Pcdhb19, Hmgcll1, Lnpep, Spred1, Pate13, Prune2, Nova1, Kbtbd11, Ctsh, Gm14391, Gabrg1, Ccdc50, Rapgef6, Ptprk, Chml, Gm44524, Cntnap2, Blm, Frrs1l,
Eid3, Dcc, Slc30a10, Zpbp, Ptprd, Il1rapl1, Mars2, Aqp4, Dcx, Ptprg, Fam81a, Sorbs2, Slc28a3, Fam184a, Kcna1, Mobp, 5730507C01Rik, Nlgn1, Prkg1, Elavl2, Sorcs1, Galnt13, RP23-385G14.1, Bpnt2, Gprin3,
Slc7a1, Nhs, Grik2, Diaph2, Robo2, Naalad2, Syt15, Id4, Gnaq, Edil3, Lpp, Suclg2, Slitrk2, Pcdh19, Irs1, Psd3, Gucy1a2, Xkr4, Dusp6, Abca12, Fbxl7, Slc25a30, Fcrl5, Dock4, Stk26,
Tbx20, Enpp2, Gm13146, Maoa, Setbp1, Mnd1, Hecw2, Lnpk, Prkaa2, Col25a1, Gria2, Faxc, Cacna1e, Cp, Cdr1, Gabra2, Nyap2, Adam23, C77370, Ets1, Slf1, Efna5, Insyn2a, Sfmbt2, Scn2a,
Ptar1, Csrnp3, Il17rd, Scn9a, Esco2, Il1rapl2, Nrxn1, Rnf217, Nalcn, Phactr2, Phc3, Map3k2, Hapln1, Clmn, Ntrk3, Fgf14, Cnksr2, Lin7a, Fnbp1l, Mtpn, Trpm3, Adam12, Cnr1, Zfp871, Fzd3,
Arhgap18, Homer2, Cpd, Cenpq, Xpo1, Hecw1, Tmbim7, Gm13002, Chrdl1, 4930447C04Rik, Piga, Trank1, Pcdh7, Gm3002, Scai, Zic1, 9330132A10Rik, Phkb, Penk, Amotl1, Fut9, Zbtb16, Man2a1, Slc25a36, Arhgap25, B3gnt2,
Wwtr1, Gm29609, Arl5b, Chl1, Zfp930, Plppr5, Opcml, Itgav, Ppm1e, Gm9938, Clcn5, Gm3257, Ptprj, Eeig2, Slc2a13, Cdkl4, Rab9b, Sec61a2, Kcnq3, Dapp1, Tmem178b, Zic5, Rab6a, Exoc1, Gabrb2,
G430049J08Rik, Gm3696, Tmem229a, Asah2, Ndst3, Anks1b, Stil, Pde1c, Scn1a, Rimklb, Luzp2, Sacs, Fam135a, Slc35f1, Cbx5, Snai2, Cdh20, Crybg2, Grin2a, Dach2, Unc5c, Gsk3b, Ptbp3, Kcnj3

Study: GSE146900
